Organism: Homo sapiens
Source: Enrichr library Sciplex Drug Perturbation Signatures 2025
Set type: genes differentially expressed after treatment with a drug or compound
Resource: https://jaspar.elixir.no/

Up-regulated or higher (499):
LYPLA1, PCDHB16, RCOR1, GIPR, ANO10, NBAS, POFUT3, RAD51B, ZNF367, GTF2H3, HS2ST1, STAT5A, CTSB, REV3L, TNPO1, ABHD2, WWOX, CLN8, TULP4, NCAPG2, PRICKLE1, TXNDC12, TFRC, CAMKMT, YWHAE,
CMBL, WDR43, LRP12, NUMB, ESR1, DHTKD1, ANKRD36C, RAPGEF1, GMEB1, KARS1, GMPR, WDR45, YY1, DIP2A, PHLPP1, ARID1A, DLGAP3, ROBO2, GAB3, COP1, TFDP2, MRRF, RPAP2, LRBA, ELOVL6,
SF3B3, CR1L, TRAM2, GALNT5, NSRP1, NEMP1, TMEM161B, PCMT1, LDHA, ACAP2, ADGRB3, LUC7L, HSF1, WASHC5, HPS4, ANKFY1, CNOT4, SNX6, NRG3, ANK1, ZNF445, VDAC1, SSH2, STXBP5, IRF2,
NUP160, UGCG, ANAPC5, HNRNPLL, U2SURP, CUX1, CENPB, UQCRC2, MBOAT2, PIEZO1, COPB1, KRT19, H2AZ2, DHX9, LYPLAL1, ZNF638, NSMCE2, IWS1, DYNC2I1, TRNAU1AP, PARD6B, TRAPPC9, PNISR, AP4E1, CSTF3,
PLCL1, VPS35L, CDC45, PGAP2, PHF19, ASXL2, CDC27, TTC1, TMOD1, BCAS3, KSR1, WDR59, RPL7A, QPRT, KEL, USP20, MLLT10, POU2F1, ZNF318, PDE3B, BRCA1, STMN1, ARMC10, ABO, PIP5K1B,
ZNF207, PTBP1, HSPB1, CBFA2T2, HMBS, POLK, RIPOR3, FOXO1, PCDH9, STIM1, MAP3K5, SUPT3H, KDM4B, FBXO42, GLG1, BABAM2, GSE1, SLC2A13, RORA, RICTOR, PIAS1, KCNK1, MTHFR, FASN, TET1,
NFATC2, RAB14, CENPF, METTL14, EHMT1, RNF38, CLTC, CSDE1, TAC4, TMEM185A, CUL5, ACTR3, CRKL, H1-10, SCAF8, SNRNP200, EIF4G3, RAB3GAP1, PPP1R12A, HMGXB4, ATF7IP2, ST8SIA6, ZNF791, CMC4, NUP214,
CTSD, RPL37, OARD1, DCUN1D5, PACRGL, CCT4, MTG2, SCARB2, CDK5RAP1, TFB1M, MINK1, BCL2L13, GALNT10, MICAL3, PDLIM5, KRABD5, NIPAL3, GPBP1, ATP6V1F, BPTF, ARID1B, IFT88, MBNL2, VPS26A, TTC13,
UPF3A, HBG1, HBG2, UBB, AAMDC, NSUN6, PHIP, FAM13B, INVS, MCPH1, SPECC1, SLC2A1, TRPM7, MBTD1, ACACA, PHF3, LDAH, CDK19, PIP4K2A, RPL19, USP37, LMBR1, RAB27B, GPATCH8, ZNF609,
ADD2, CHPT1, LRCH3, FAM20B, RPS5, DENND4C, NEBL, ZMYND8, VPS53, DIS3L, CREBRF, RPS14, SNX3, USP32, PITX1, HBZ, GTF2I, PDZD8, POC5, ATP6V0A1, PACS1, YJU2B, SLC5A6, FBXW8, ANGPT1,
CASP8AP2, SRPK1, PRR14L, UBE2D3, ATRX, MAP2K5, TENM1, RPRD2, HFM1, RFX2, ZNF41, GNB1, PITRM1, STRN, PRPF40B, CASC3, CCNL2, MUSK, REXO2, QKI, PPM1E, NUP93, ZZZ3, BLTP2, ZRANB2,
VWA8, SMG7, KCTD13, PRMT3, CREM, TCF7L2, SETD5, HIP1, GOLGA4, FBXL17, ZNF282, MEIS2, WWP2, MYO16, MICALL2, KIAA1328, MFSD2B, DNAH14, ANKIB1, CPEB1, SRSF4, VPS13B, OSTF1, OXR1, TSEN2,
WDR20, GPC5, SHLD1, MBD5, TSLIG1, ZNF83, SMIM44, LYAR, HBA2, LARP1B, PRKAR2B, KDM5B, TRIM27, SMARCC2, RNF24, TEX15, AK1, BRIP1, ARL6IP6, HDAC7, BAG4, SMIM7, DEPDC5, CAMK2G, DLG5,
MYO18A, H2BC15, NCKAP1, P4HA1, BTNL9, LRRC41, GPC6, RABGAP1L, RNGTT, NFIA, POT1, KCNQ5, ANAPC1, HNRNPUL1, CLASP2, JARID2, AQR, BIRC6, TRIM37, NR6A1, PHKB, STX12, ZHX3, VTI1A, ERGIC3,
INTS7, ZBTB20, IPO11, GOLIM4, ANKRD28, APOBEC3C, ZFPM2, ITFG1, SUGP2, LETMD1, REPIN1, NUP133, ZFPM1, GABRE, ANK3, CCS, CPED1, EIF2S1, CNTNAP2, ELP4, ZNF169, HELZ, TSG101, RHAG, MAP3K4,
NR3C1, RHCE, MAPK8, MFGE8, MRPL37, SCAP, ATP2C1, USP49, ZFAND6, RNF138, RPS8, SERP1, TGFB1, WDR73, FANCM, NSD3, SCAMP3, GATA3, SLC25A13, NCALD, TBCE, POLR3E, SIMC1, DIAPH3, SPIDR,
IMMP2L, PSMD5, UBTF, DMD, SEPTIN6, GNAQ, STAM, RPL11, VEZT, TCF12, ATAD5, BLVRB, MACROD1, BAZ2A, CBL, FGGY, SREBF2, DHCR7, TMEM135, PRRC2B, MYO1E, NDUFA5, LUC7L3, TCERG1, PAN3,
SRRM2, ZCCHC7, TBL1XR1, SENP1, GLB1, MTOR, ZNF785, DSCAM, PYCR1, NRF1, EHBP1, DTL, ATP6V0E1, CYTH3, ABCC4, SIK2, TTC28, LGR4, PTPN11, DEK, HEMGN, RBMX, ALDH18A1, SLC39A6, PEX14,
NTAQ1, PPP6R2, ZNF451, ZDHHC14, FBXO28, HERC4, RPS4X, RPS6KC1, TANC2, RERG, SMARCC1, RPLP1, USP4, RPS6KB1, BCOR, ADAT2, FOXP1, JUP, FHIT, SPPL3, ZBTB7A, ABHD5, RIOK1, PCNX4, CLASP1,
PDSS2, DMXL1, CPQ, DNAJC6, ERMAP, ARHGAP24, RC3H2, LATS1, KIAA0319L, SLC43A3, ASH2L, DESI2, SLC25A37, PUM1, FNBP4, ARPP19, IARS1, NUP188, VWDE, AFMID, FNBP1, MAP3K2, TRIM33, UVRAG

Down-regulated or lower (500):
TRRAP, PRKCSH, ESYT1, HM13, SLC25A12, EPS15, PBK, PNPT1, GAB2, CDKAL1, COPA, RERE, TIMP1, FAM117A, ABL1, SLC25A1, BCAT1, PTPRA, QRICH1, SRSF3, G2E3, FAF1, GRAP2, BICRAL, ADNP,
CASS4, SLC7A11, NUCKS1, ETF1, PPP1CB, DNAJC5, MAP4, CALR, LRRC8B, NAP1L1, SNTB2, RBM15, ESD, AKAP11, SEPTIN9, CASK, PSMD14, ZNF148, GALK2, DIAPH1, SEPTIN11, EXOC4, EPRS1, MAP4K4, UBE2O,
COX8A, ACSL3, RUNX1, UGGT2, SF3A3, ACSS2, ECE1, NUP98, TRPV2, ADAM10, SOS1, HDAC8, NFAT5, SPTY2D1, AHCYL1, CTNNA1, KDM6A, PSMD2, PPP2R5A, CHD3, MIER1, FYB1, NASP, IDE, SERF2,
SGMS1, PPIP5K2, ACOD1, DCHS2, SRP72, MYCBP2, ESRRB, DDX24, PTTG1IP, ZFC3H1, ZFX, NALF1, NAA11, KLHDC10, LAPTM4B, NSD1, ZNF800, CHST11, CREB3L1, ERI3, RPL8, CKAP5, NUP62, HSP90B1, BZW2,
TNRC6B, TUSC3, MLH1, RBM10, ERCC3, DNAJC2, LSM14A, PRKCA, MARCHF3, SKIC3, TCEA1, MESD, CDC42BPA, ECPAS, RTN3, AGO1, MAP2K1, EIF1, CPEB4, GLO1, AGPAT5, HNRNPD, TENT2, TRIM14, HADHA,
EIF5B, MYO9B, NDE1, CDH12, FCGR2A, RHOBTB3, JPT1, ARRB1, NIBAN2, NCAPD2, COPB2, CHD4, PPM1F, SQLE, LMNA, TYW1, TERF2, DNMT3B, TCF25, SAMSN1, KANK2, VEPH1, CEP85L, RNASE3, HIRA,
NOP58, FBXO17, ASPH, TES, MEF2C, GRIN2D, IGF2BP3, XYLB, PITPNA, KIF2C, MYLIP, LOC112694756, LYRM7, NR2F6, VOPP1, KIF18A, SLC7A6, TRIP12, H3C4, GGA3, SPG11, DDX39B, RHEB, ESCO1, NUP153,
KIF2A, RANBP9, GNL2, RRBP1, DCAF6, ALDH1A2, EVI5, CUL1, STK40, SCARB1, GCLM, MOB3B, PTK2, ARHGAP18, SEC31A, PTPRB, MMS22L, ELF2, RPL15, CMSS1, CTDSPL2, ITGAV, AFDN, HSP90AA1, WDR33,
PHACTR4, UQCRC1, ATP2A2, PTPN7, LIN28B, SETD2, TPR, CCDC91, AATF, NLK, SLC25A16, SLC16A1, MGAT5, RPL7L1, PRKCB, SMC4, HSPA5, SEC63, ATP13A3, DENND4A, GART, USP25, CELF2, PPARD, CD44,
DLGAP4, PITPNM2, E2F3, SMG1, DDX50, RBBP4, LRRC61, RHOH, MACF1, FAM168A, NVL, BRWD1, CAPN2, EIF3I, TMEM209, CLCN3, DPEP3, AP3B1, SCN9A, FBXL2, EMSY, PAFAH1B1, CDC42SE2, KMT2C, RAB11FIP1,
ACSM3, SPTBN2, SZRD1, ENO1, MYB, SLC2A3, IMMP1L, VIM, KDM2A, MSN, CNNM2, CRY1, NNT, HSCB, SUMF1, STON2, SCFD1, P4HB, CRPPA, DYNC1H1, IQGAP1, MANBA, SLC35F5, FYCO1, GATAD2B,
TBC1D22A, ADGRE5, SENP5, PACSIN2, JAK2, MIB1, CLIP1, TMEM181, LUZP1, ADAM17, SLC6A4, HP1BP3, HSPG2, SLC38A1, NEDD4, THRB, MAPK1, TUT4, MYO1D, YES1, BCL2L1, MED13, COTL1, TNKS, PSMB2,
PHF12, IQCB1, SCG3, KIF14, NMU, MAML2, AFTPH, ACTN4, ANKRD11, EEIG2, AMFR, RAB28, XPO1, EIF2B3, DOCK11, KMT2A, SARS2, PTK2B, ARL15, ROCK2, COMMD1, SPAG9, LYRM4, BRAT1, TOMM20,
SAMD4A, RPL37A, CCT3, USP6NL, ZC3HC1, USP36, PSME4, PRRC2C, CRLF3, ASPM, EPB41, SEMA4B, SLC37A3, LIMA1, FGF13, ENPP3, TMEM168, KDELR2, RB1CC1, PHTF2, HSP90AB1, CARD11, FBXL13, PPARGC1B, CD2AP,
RBPJ, TXNRD1, FUBP1, CYTH1, TBCA, WDR26, POTEF, GYS1, AFG2A, TNFAIP8, MCM4, ATG4B, ADGRV1, CDK6, SYNCRIP, WWC2, NIPBL, CNOT10, CTSC, MRPL4, MED15, NFE2L1, SSBP2, ST6GAL1, IFNGR2,
QSOX1, RARS1, SORCS1, PPIB, AGPAT3, TRIM58, CTSH, KIAA0232, GALNT1, LMTK2, HDLBP, RSL24D1, MYO3B, EYA3, NUP54, CKB, FBXW7, CSPP1, PKP4, TMPO, SLC6A6, FLNA, UBR5, CTTN, ARHGAP11B,
SLC19A1, INTS4, SETX, KDM5C, ARIH2, PI4KA, ARPC2, EIF4G2, CHD9, DYRK1A, MRTFA, SPATS2L, TNIK, KAZN, LPIN1, FAM3C, RPL28, ENOSF1, BAZ1A, TAF12, SMARCA2, ATG10, USP15, UBE2L3, TOX4,
PLCB1, FNDC3B, MKI67, XRCC5, RTN4, PDE4DIP, INO80, UBP1, VMP1, FNIP2, TRIP11, TTI1, TMC6, P3H1, IGF2R, VCL, CLIP2, WIPF2, OSBPL8, DNPEP, MAGT1, TM9SF3, TMEM108, STAG2, PPM1H,
KMT2E, AHCYL2, STARD7, UBE2J2, SMYD3, RBM14-RBM4, PCED1B, BRAF, RPS3, SLC7A5, DDX56, CNKSR3, MRE11, TEAD1, AKR1A1, VDAC2, FASTKD1, ITGA5, ARHGAP6, PRPF40A, RPL36, XPR1, CHCHD2, NMT1, RCSD1,
MCCC1, ASXL1, SMURF1, CFH, RAD21, RPS6KA5, TFB2M, DDOST, NT5C3A, ANTXR2, VASP, GABPB1, QSER1, PDCD6, PTPN12, PHGDH, CFAP161, TRIM24, CCDC88A, TMEM273, GABRG3, RHOA, CEP170, PKN2, RPS16

Gene set: K562 CRIZOTINIB 100NM 24H
